DGKG
Homo sapiens, Harmonizome dataset LINCS L1000 CMAP CRISPR Knockout Consensus Signatures

diacylglycerol kinase, gamma 90kDa. This gene encodes an enzyme that is a member of the type I subfamily of diacylglycerol kinases, which are involved in lipid metabolism. These enzymes generate phosphatidic acid by catalyzing the phosphorylation of diacylglycerol, a fundamental lipid second messenger that activates numerous proteins, including protein kinase C isoforms, Ras guanyl nucleotide-releasing proteins and some transient receptor potential channels. Diacylglycerol kinase gamma has been implicated in cell cycle regulation and in the negative regulation of macrophage differentiation in leukemia cells. Multiple transcript variants encoding different isoforms have been found for this gene. [provided by RefSeq, Jul 2008] (NCBI Entrez Gene Database, 1608)

Link: https://ncbi.nlm.nih.gov/gene/1608
Set type: gene perturbation
Association: gene-gene associations by differential expression of gene A following perturbation of gene B
Measurement: gene expression by L1000 assay

Increased expression (248):
SLC25A46, XIC, CA2, HSPA1A, ASS1, RTN2, TACSTD2, GNAS, ARNT2, EPCAM, QPCT, MAGEA3, FGFR2, MAP7, WSB1, SGK1, TNNT1, FGFR3, CKS2, MEST, UCP2, TMEM176B, LUM, DNAJA3, SHTN1,
FBP1, TMSB15A, TBC1D9, GPR37, FKBP4, HSPH1, PLA2G4A, CD40, GUCY1A1, SC5D, ST18, SERPINA1, ABAT, ALOX5, H2AC6, HSPA6, H2BC5, CADM1, ST6GALNAC5, ERBIN, SCUBE2, EGFL6, SLC38A1, ATP6V1C1, GRB14,
ENPP2, NUSAP1, AMIGO2, ANXA3, KRT8, CLEC7A, DOCK9, ESRP1, OSBPL10, NIT1, MICAL2, PAWR, CTSV, C21orf91, ZNF721, SLC38A2, TMEM176A, GREM1, CCNE2, NMU, COBLL1, KCNS3, CLDN3, LGALS2, PHACTR2,
NUAK1, HMGCS2, GPATCH2, RETREG1, BID, SNX13, MTUS1, DENND1B, NHS, CHN1, YAP1, DACH1, SCGB2A1, MSMB, TPD52, CTSH, RNH1, PDLIM5, TESK1, INHBB, WT1, IFI30, ENPEP, PERP, TMEM70,
ANPEP, TGFBI, QPRT, HSPB8, COL4A3, MCUR1, KLF4, FBXO21, PCP4, ANKRD10, HPCAL1, SMPDL3A, DSP, CYP2B6, KRT18, PON3, CDS1, SLC30A1, IRF7, SNAP29, MYO1B, BAZ2B, GOT1, CHN2, TRIM36,
FILIP1L, DCLK1, CAPG, SLC7A7, GPNMB, INTS6, H1-2, COX6C, HOXD1, H2AX, PEA15, RYR1, TPBG, MOB4, NPTX2, REEP1, NFE2, TPD52L1, HSPA8, MAGEA12, PON2, LSM5, SCGB1D2, REPS2, RAPGEF4,
H2BC12, TGFB1, CDH1, P2RY13, HERPUD1, MMADHC, ATP5F1E, GUCY1B1, SLBP, MAFB, CCNB1, GSTA1, ISG15, HNMT, EFNA1, TANC2, HCRTR1, ZBED5, ADGRF5, MYH3, TRAF5, FZD5, FOLR1, PLBD1, SOCS1,
CXCL13, MRPL18, VANGL1, SLCO3A1, RAD23B, SERPINB8, RAP2A, RABEP2, MYO1D, PUF60, NPIPB3, PSMD14, ZNF165, SLC31A2, ERP44, PPP2CB, TIMP1, COX7B, MTX2, PTER, RAB32, NECTIN3, SULT1A1, ABHD11, MOBP,
WASL, FRY, MARCHF6, HSPB3, CDKN1C, GALNT3, TXNDC9, RNF167, ENTPD1, HSD17B6, TES, SLC3A1, MOG, ZWINT, BANK1, TPST2, STIP1, NPL, CHKB, UNC45A, SNAI2, HAUS3, ATG3, ATP8B1, CPE,
CCL14, SLC16A6, TDP2, PLCL1, ECHDC1, NEFH, SEMA3C, ITSN2, PPM1H, SPPL2B, MB, CBFA2T3, PRPF40A, LIMS1, DCPH1, PELI1, ARF3, CDIPT, IRS1, NXN, FBXL12, ASAH1, CARD10

Decreased expression (249):
SFRP1, RPS4Y1, FABP4, RARRES1, AKR1B10, RCAN1, MIA, AKAP12, IGFBP6, ATP6V0E2, TCN1, GPX3, S100A7, S100A8, BAMBI, TMX4, WWTR1, PI3, C1S, SRC, CHRDL1, SRPX, APOD, SERPINE2, TGFBR3,
DEPP1, SERPINB3, S100A9, NKG7, LCP1, MGP, PLIN1, BEX1, HOXA5, G3BP1, LAPTM5, CCL5, TIMP3, C1R, HOPX, EIF1AY, FSTL1, CCN2, SRGN, ADIPOQ, FBLN1, ADH1B, EFEMP1, GALNT10, SCRG1,
ALDH1A3, EREG, TM4SF1, ALOX5AP, FABP7, GZMA, SERPINA3, ADAMTS1, KDM5D, GYPC, PCOLCE2, CREB3L2, PRKCA, CA12, HCLS1, ERAP2, CHI3L1, LYVE1, GABRP, PITX3, VLDLR, SERPINB2, ACP6, SYNM, ACTA2,
PDGFRA, GPATCH8, IGLL1, PLIN3, TIMP4, ECI2, MEN1, KRT14, ZFP36L2, SMAD3, LY6D, CD59, ALDH3A1, SYNE3, ID4, KANK1, IKBKE, TSPO, B4GALT5, PIM1, ABCA8, FGFBP1, ARHGEF6, CNN3, ENO2,
CRYAB, SOX10, GFPT2, A2M, FMO2, RGS4, TNC, STOM, SERPINB9, NTRK2, PSIP1, CXCL12, LAMA4, SNHG14, CSGALNACT1, GIMAP4, ARHGEF10, KIF1B, LGALS13, GSDME, SERPINB6, DUSP5, CTSG, PRDX4, XYLT1,
LAMC1, LAMB1, ALDH1A1, EMP1, SV2A, PLCB1, PDE4B, PPP1R1A, CAV1, SPARC, PLA2G2A, HLA-F-AS1, RPS6KA1, NETO2, MXRA7, SORBS1, RNPS1, GSAP, UAP1, DDX3Y, BLTP2, PLAT, FERMT1, MACROH2A2, ATP2B4,
PRF1, PTP4A2, KAT7, NMT2, TPM2, SRPX2, SLURP1, ASPH, HNRNPA0, COL5A2, BTN3A1, F2R, TACC1, DCHS1, TMPRSS11D, RHCG, RGS2, SLC26A2, PDGFD, ITGB2, AK4, SLC23A2, UBE2L6, GIMAP5, PGD,
KCNN4, ITGA7, PLTP, GZMH, MMP1, LRP1, FASN, ALDH9A1, CBR3, TCTN2, CD320, APOBEC3G, JCHAIN, CST7, STAT5A, SKIC8, CXCL5, CD48, ANP32E, RGL1, KRT15, RAB11A, NRN1, NOTCH3, SLAMF7,
TCF4, PARP1, ADGRG6, SUN2, KRT7, FHL1, TMEM164, DHRS3, OPN3, SFRP4, XPO7, KIFAP3, DUSP4, EHBP1, NR2F1, DDR2, PRPH, COL4A1, PSMB8, MPZ, TGM1, KIF20A, NIP7, ARHGAP15, C3,
TMEM255A, MYOC, PTPRA, CRYBG1, FBN2, PHKB, CALR, IL2RG, BNIP3, LMOD1, MED22, SLC25A37, MAPK1IP1L, LPIN1, AZU1, AXL, UCHL1, VPS13C, PHB1, MELK, CCDC85B, POLR2D, PTN, DKK1
